Organism: Homo sapiens
Source: Enrichr library HDSigDB Human 2021
Set type: gene signatures collected for Huntington's disease research
Resource: https://www.hdinhd.org/

Genes (71):
- ACER2 (alkaline ceramidase 2)
- ACTB (actin beta)
- AK8 (adenylate kinase 8)
- APC (APC regulator of Wnt signaling pathway)
- APONP (apolipoprotein N, pseudogene)
- ARHGEF4 (Rho guanine nucleotide exchange factor 4)
- ATF3 (activating transcription factor 3)
- CCL5 (C-C motif chemokine ligand 5)
- CD80 (CD80 molecule)
- CDKN1A (cyclin dependent kinase inhibitor 1A)
- CDKN1C (cyclin dependent kinase inhibitor 1C)
- CHAC1 (ChaC glutathione specific gamma-glutamylcyclotransferase 1)
- CSRNP1 (cysteine and serine rich nuclear protein 1)
- DDIT3 (DNA damage inducible transcript 3)
- DNAI4 (dynein axonemal intermediate chain 4)
- EIF3H (eukaryotic translation initiation factor 3 subunit H)
- ESPN (espin)
- FAM180A (family with sequence similarity 180 member A)
- FOS (Fos proto-oncogene, AP-1 transcription factor subunit)
- FOSB (FosB proto-oncogene, AP-1 transcription factor subunit)
- FOXP1 (forkhead box P1)
- GADD45A (growth arrest and DNA damage inducible alpha)
- GADD45G (growth arrest and DNA damage inducible gamma)
- GDF15 (growth differentiation factor 15)
- GRHL2 (grainyhead like transcription factor 2)
- HEY2 (hes related family bHLH transcription factor with YRPW motif 2)
- HPX (hemopexin)
- IL11 (interleukin 11)
- IL23A (interleukin 23 subunit alpha)
- IL24 (interleukin 24)
- INHBB (inhibin subunit beta B)
- LCN2 (lipocalin 2)
- MDH2 (malate dehydrogenase 2)
- MDM2 (MDM2 proto-oncogene)
- MGP (matrix Gla protein)
- MTUS2 (microtubule associated scaffold protein 2)
- NEUROD1 (neuronal differentiation 1)
- NGF (nerve growth factor)
- NGFR (nerve growth factor receptor)
- NPPB (natriuretic peptide B)
- OASL (2'-5'-oligoadenylate synthetase like)
- OMD (osteomodulin)
- OXCT2 (3-oxoacid CoA-transferase 2)
- P2RX7 (purinergic receptor P2X 7)
- PDE4DIP (phosphodiesterase 4D interacting protein)
- PGGT1B (protein geranylgeranyltransferase type I subunit beta)
- PITX2 (paired like homeodomain 2)
- PMAIP1 (phorbol-12-myristate-13-acetate-induced protein 1)
- PRELP (proline and arginine rich end leucine rich repeat protein)
- PTPN14 (protein tyrosine phosphatase non-receptor type 14)
- RAB7B (RAB7B, member RAS oncogene family)
- RBM15 (RNA binding motif protein 15)
- RGCC (regulator of cell cycle)
- SERPINB9 (serpin family B member 9)
- SLC25A25 (solute carrier family 25 member 25)
- SLC6A19 (solute carrier family 6 member 19)
- STMN4 (stathmin 4)
- SVOP (SV2 related protein)
- TDRP (testis development related protein)
- TLE2 (TLE family member 2, transcriptional corepressor)
- TMC7 (transmembrane channel like 7)
- TMEM119 (transmembrane protein 119)
- TNFAIP3 (TNF alpha induced protein 3)
- TP53INP1 (tumor protein p53 inducible nuclear protein 1)
- TRAF1 (TNF receptor associated factor 1)
- TRIB3 (tribbles pseudokinase 3)
- TXNIP (thioredoxin interacting protein)
- VGF (VGF nerve growth factor inducible)
- VMP1 (vacuole membrane protein 1)
- ZFP37 (ZFP37 zinc finger protein)
- ZSWIM4 (zinc finger SWIM-type containing 4)

Gene list: Foxp1-induced Expression In Mouse Striatal Cells GSE31560
Study: GSE31560
